Organism: Homo sapiens
Source: Enrichr library LINCS L1000 CRISPR KO Consensus Sigs
Set type: genes differentially expressed after knockdown, knockout, mutation or overexpression of the named gene
Resource: https://maayanlab.cloud/sigcom-lincs/#/Download

Up-regulated or higher (245):
A2M, ABCG2, ACP5, ACP6, ADAM19, ADAM28, ADAMDEC1, AIM2, AKR1B10, ALDH1A1, ALDH1A3, ALDH3A1, ALDH9A1, ANXA1, ANXA5, AP1S2, ARHGEF3, ARL14, ARL6IP5, ARPC3, ASPH, ATP5PD, ATP6V0E1, ATP6V1C1, ATP6V1D,
BCL2A1, BST2, C1QA, CAMK2N1, CAV2, CCL4, CCL5, CCR5, CD3D, CD48, CD53, CD59, CD86, CD96, CEACAM5, CETN2, CHST11, CLCA4, CLDND1, CLEC2D, CLIP1, CNIH1, COG5, COG7, COL15A1,
COL5A2, COMMD10, COPA, CPQ, CREM, CRNN, CSTB, CTSB, CTSC, CTSS, CXCL10, CXCL11, CXCL13, CXCL5, CXCL8, CXCR6, CYP3A5, DAD1, DCBLD2, DYNLL1, EDN3, EGR2, EIF3M, ENTPD1, EPB41L3,
ETFB, ETHE1, F2R, F2RL1, F5, FGD6, FIS1, FOSB, FXYD3, GALNT12, GASK1B, GBP1, GBP2, GCNT3, GDE1, GIMAP4, GIMAP6, GLIPR1, GMPR2, GNS, GOLGA8A, GPR137B, GPR171, GPX2, GRAMD2B,
GTF2H5, GYPC, GZMA, GZMB, HLA-DMB, HLA-DQA1, HLA-DRA, HLA-DRB1, HNMT, HPGD, IFI16, IFI27, IFI44L, IFIH1, IGBP1, IKBKE, IL18, IL1B, IL1RN, IL27RA, INPP5F, ISG20, ITGAV, ITK, KAT2B,
KCNJ2, KCNN4, KMO, KRT13, KRT81, KYNU, LAMA4, LASP1, LGALS3BP, LITAF, LMO4, LPAR6, LPXN, LXN, LY6D, LY96, MARCKS, MCOLN1, MCTP1, MFSD1, MGST3, MMP12, MRPS16, MRPS33, MS4A4A,
MUC5B, MVP, MXRA5, MYOF, NAGK, NFE2L3, NMRK1, NPIPB3, NQO1, NRP1, NRP2, OAS1, OAS2, OPN3, PALLD, PARP4, PBX1, PHLDA1, PI3, PLIN3, PNMA1, PRKCH, PRNP, PSAP, PSIP1,
PTPRG, PTPRN2, RALB, RARRES1, RASSF2, REEP5, RGS10, RHCG, ROBO1, RSL1D1, RTCA, S100A11, S100A7, SAMD9, SAT1, SCD5, SCEL, SEL1L3, SELL, SERPINB1, SERPINB3, SERPINB4, SERPINB9, SFRP1, SLAMF7,
SLC12A2, SLC16A2, SLC16A4, SLC1A1, SLC38A6, SLC4A4, SLC6A14, SLC7A7, SMPDL3A, SNAPC3, SNCAIP, SP110, SPATS2L, SPRR3, SSX1, STX12, SULT1C2, TCN1, TFEC, TFF3, TGFBR2, TGM2, TIMM9, TLR4, TM4SF4,
TM9SF3, TMEM100, TMEM230, TMPRSS11D, TMPRSS11E, TMPRSS4, TNFRSF12A, TNFSF10, TNFSF4, TRIM16, TRIM22, TSPAN31, TXNDC15, UBL5, UFC1, WASHC4, YIPF5, ZMAT3, ZNF277, ZNF652

Down-regulated or lower (241):
ABCA2, ACVR1B, ADCY1, ADCY2, ADGRA3, ADIRF, AEBP1, AGT, AHSG, AKR1C1, AKR1C2, AKR1C3, AMBP, AMOTL2, ANGPTL2, ANP32E, ANPEP, APMAP, APOA2, AQP3, ARG1, ARHGAP29, ARHGEF10, ASS1, AURKA,
AURKB, AUTS2, AZGP1, BANP, BAZ1B, BCAM, BGN, BIN1, BPI, C2CD2, CA2, CACNA2D2, CAMP, CBS, CCN3, CCNF, CD9, CDC20, CDCA8, CEACAM8, CHD1L, CHEK2, CHI3L1, CHKA, CHMP6,
CIT, CKB, CKM, CLDN3, CLEC3B, COBLL1, COL6A2, COMP, COQ8A, CPE, CREB1, CRLF1, CRYM, CTSV, CX3CR1, CXCL14, CXCL3, DACH1, DCLK1, DDAH1, DEFA4, DGCR8, DHCR24, DLC1, DLK1,
DNMT3A, DPYSL2, EFHD1, EIF3B, ELANE, ELN, ENO3, ERBB4, EXPH5, FADS1, FADS2, FASN, FBLN2, FEN1, FERMT2, FGFR3, FOLR1, FOXM1, FRZB, FST, FUBP1, FXYD1, G0S2, GAL, GATA3,
GEMIN4, GINS1, GNAS, GPSM2, GRK2, GSE1, GTF2IRD1, GTSE1, GUSB, HAUS3, HDGF, HERC2, HMGB1, HMGB2, HNRNPA3, HNRNPD, HNRNPM, HOXC10, IDH2, IGFBP1, INSIG1, INTS1, IPO13, IRAK1, IRX5,
JAG2, JUND, KCNS3, KIF13B, KIF18B, KLF11, KLF2, KLK5, KRAS, LAMP5, LMNB2, LOX, LPAR1, LTF, LY6E, MAD1L1, MAP7, MCM2, MCM5, MT1M, MXRA7, NDRG1, NEFH, NEFM, NINJ2,
NMU, NNMT, NPY, NRGN, NSD2, NUSAP1, NVL, ODC1, P3H2, PABPC4, PCOLCE, PCOLCE2, PCP4, PCSK6, PDGFA, PFKFB3, PHF10, PHGDH, PIK3R1, PIMREG, PKM, PLK1, POLD2, POLE, PPP1R13B,
PPP1R1A, PPP1R3C, PRKCI, PRKD3, PRUNE2, PSD3, PSTPIP2, PTP4A2, PTX3, PVALB, RAB8A, RAP1GAP2, RAPGEF5, RBBP8, RCAN2, REEP1, RIMS3, RNF138, RPIA, RTN2, RYBP, SCUBE2, SERPINI1, SF3A2, SHOX2,
SIKE1, SLC29A1, SLC38A1, SLC3A1, SMC1A, SNX7, SORBS3, SPRY2, SRRM1, SSBP2, STC2, STK26, SUPV3L1, SUV39H1, TACC3, TARDBP, TBC1D16, TCF7L1, TFPI2, TGFB1, THOC6, TIMM22, TMSB15A, TMT1A, TNFAIP6,
TNNT1, TPSAB1, TPSB2, TUBA4A, TUBB2B, TXLNA, TYMS, UCP2, VAMP2, YKT6, ZBTB16, ZBTB18, ZIC1, ZNF329, ZNF395, ZNF423

Gene set: NELFA
